Set: thiethylperazine-3576
Species: Homo sapiens
Database: Harmonizome dataset CMAP Signatures of Differentially Expressed Genes for Small Molecules
Set type: small molecule perturbation
Association: gene-small molecule associations by differential expression of gene following small molecule perturbation
Measurement: gene expression by microarray

Increased expression (99):
- SLCO1A2 (solute carrier organic anion transporter family member 1A2)
- TRAPPC9 (trafficking protein particle complex subunit 9)
- ARVCF (ARVCF delta catenin family member)
- LRRK1 (leucine rich repeat kinase 1)
- RAC2 (Rac family small GTPase 2)
- TASL (TLR adaptor interacting with endolysosomal SLC15A4)
- SNCAIP (synuclein alpha interacting protein)
- APBA1 (amyloid beta precursor protein binding family A member 1)
- PTPN11 (protein tyrosine phosphatase non-receptor type 11)
- SLC6A6 (solute carrier family 6 member 6)
- KCNAB2 (potassium voltage-gated channel subfamily A regulatory beta subunit 2)
- ARHGEF10 (Rho guanine nucleotide exchange factor 10)
- BGLAP (bone gamma-carboxyglutamate protein)
- NF1 (neurofibromin 1)
- NUDT18 (nudix hydrolase 18)
- NBL1 (NBL1, DAN family BMP antagonist)
- SLC9A5 (solute carrier family 9 member A5)
- IFI27 (interferon alpha inducible protein 27)
- COL5A1 (collagen type V alpha 1 chain)
- ZNF609 (zinc finger protein 609)
- RUNX3 (RUNX family transcription factor 3)
- EFNA3 (ephrin A3)
- LRP12 (LDL receptor related protein 12)
- SEC14L2 (SEC14 like lipid binding 2)
- VPS53 (VPS53 subunit of GARP complex)
- HES2 (hes family bHLH transcription factor 2)
- ISG15 (ISG15 ubiquitin like modifier)
- TCEAL2 (transcription elongation factor A like 2)
- VDR (vitamin D receptor)
- POFUT1 (protein O-fucosyltransferase 1)
- CADM4 (cell adhesion molecule 4)
- TENT5C (terminal nucleotidyltransferase 5C)
- BCL2L10 (BCL2 like 10)
- TGFB2 (transforming growth factor beta 2)
- PSD3 (pleckstrin and Sec7 domain containing 3)
- SYNJ2 (synaptojanin 2)
- LRRC31 (leucine rich repeat containing 31)
- SMAD1 (SMAD family member 1)
- MAPRE3 (microtubule associated protein RP/EB family member 3)
- TMLHE (trimethyllysine hydroxylase, epsilon)
- PRMT2 (protein arginine methyltransferase 2)
- KRIT1 (KRIT1 ankyrin repeat containing)
- TOP6BL (TOP6B like initiator of meiotic double strand breaks)
- TBX2 (T-box transcription factor 2)
- MYOF (myoferlin)
- FRMD1 (FERM domain containing 1)
- DNAI4 (dynein axonemal intermediate chain 4)
- CA4 (carbonic anhydrase 4)
- MBD2 (methyl-CpG binding domain protein 2)
- TAF6L (TATA-box binding protein associated factor 6 like)
- CD200 (CD200 molecule)
- CFLAR (CASP8 and FADD like apoptosis regulator)
- ADAM22 (ADAM metallopeptidase domain 22)
- EMX1 (empty spiracles homeobox 1)
- IRF2BP1 (interferon regulatory factor 2 binding protein 1)
- GAD1 (glutamate decarboxylase 1)
- KCNH2 (potassium voltage-gated channel subfamily H member 2)
- HIC2 (HIC ZBTB transcriptional repressor 2)
- DDX60 (DExD/H-box helicase 60)
- EPHX2 (epoxide hydrolase 2)
- FSTL1 (follistatin like 1)
- CD1E (CD1e molecule)
- RETREG1 (reticulophagy regulator 1)
- PSG1 (pregnancy specific beta-1-glycoprotein 1)
- IRF9 (interferon regulatory factor 9)
- IMPG2 (interphotoreceptor matrix proteoglycan 2)
- CYP27A1 (cytochrome P450 family 27 subfamily A member 1)
- BAAT (bile acid-CoA:amino acid N-acyltransferase)
- TREM1 (triggering receptor expressed on myeloid cells 1)
- DTNA (dystrobrevin alpha)
- GPRIN2 (G protein regulated inducer of neurite outgrowth 2)
- WAPL (WAPL cohesin release factor)
- EPB41L3 (erythrocyte membrane protein band 4.1 like 3)
- NECTIN3 (nectin cell adhesion molecule 3)
- FAM110B (family with sequence similarity 110 member B)
- IFITM1 (interferon induced transmembrane protein 1)
- RCBTB2 (RCC1 and BTB domain containing protein 2)
- OASL (2'-5'-oligoadenylate synthetase like)
- FUT6 (fucosyltransferase 6)
- IFIT1 (interferon induced protein with tetratricopeptide repeats 1)
- SAFB (scaffold attachment factor B)
- BAZ2A (bromodomain adjacent to zinc finger domain 2A)
- CNN1 (calponin 1)
- HSF2BP (heat shock transcription factor 2 binding protein)
- CYP4F3 (cytochrome P450 family 4 subfamily F member 3)
- TIMP3 (TIMP metallopeptidase inhibitor 3)
- PCDH12 (protocadherin 12)
- IFI6 (interferon alpha inducible protein 6)
- PHF20 (PHD finger protein 20)
- EVA1B (eva-1 homolog B)
- NOL10 (nucleolar protein 10)
- PPP1R3C (protein phosphatase 1 regulatory subunit 3C)
- AKAP8L (A-kinase anchoring protein 8 like)
- TSPAN9 (tetraspanin 9)
- OAS1 (2'-5'-oligoadenylate synthetase 1)
- CHMP6 (charged multivesicular body protein 6)
- CEP164 (centrosomal protein 164)
- OAS3 (2'-5'-oligoadenylate synthetase 3)
- NT5E (5'-nucleotidase ecto)

Decreased expression (98):
ACTL8 AKAP12 ALOX15 ANKZF1 ARHGEF17 BATF BCORL1 BIRC7 BMERB1 C1orf159 CD83 CDK3 CDKL3 CEACAM4 CFAP45 CRY2 DAGLA DDX54 DRC9 DSCAM ERN1 ERN2 FAAH FBRS FRK
GID4 GLI3 GNB1L GNL3LP1 GPATCH3 GPR143 GPR22 GUCY1B2 HGSNAT HOXC8 IPO8 KANSL1L KDM8 KLHL28 KPNA5 LAMB2 LIN7B LINC03124 LMO2 LOC390998 LRP2 LRRC20 LZTR1 MAGEA3 MICAL3
NACA2 NEK11 NHEJ1 NOS1AP NPFFR1 NPIPB15 NPTX1 PCDHB3 PDE8B PDK4 PRB3 RAD54L2 RANGRF REM1 RNF39 RSPH14 SAMHD1 SAMSN1 SCAMP5 SCGB2A2 SCUBE3 SERGEF SLC9A1 SMPD2 SMR3A
SND1-IT1 SPINK5 SRD5A3 STX1A SULT4A1 TAB1 TCHH TGFBR3 THRAP3 TMEM242 TNFSF9 TNKS2 TNRC6B TOLLIP TRIM66 TRNAU1AP UNC119 VWA1 ZNF10 ZNF227 ZNF423 ZNF701 ZNF747
